Perturbed factor: NFAT5 (DataSet_03_312)
Organism: Homo sapiens
Source: KnockTF
Method: differential expression after knockdown or knockout of a transcription factor or cofactor; direction is not given

Most changed genes, in the source's order (500):
ACTBL2, SNORD114-3, TMCO1, RARB, INPP4B, NCEH1, SNORD114-26, SNORD116-8, ANXA3, MEA1, SCD5, JAM3, MLEC, TSPAN13, WIPI1, HSD17B6, KCNE4, ALDH1A1, LIPG, LIFR, SOAT1, NDUFV2, ABI3BP, SULT1B1, DCAF12,
LIPA, SPOPL, AKR1C2, FAM171B, APLP2, ANXA10, ICAM1, VOPP1, TMEM87B, PGM2L1, DUSP4, SNORA16A, SNORD104, ANKRD13A, SYT11, CKS2, RNF149, TMEM106C, SLC35B1, DDX18, ZNF286A, ZEB2, NOLC1, RAF1, CDK8,
PRSS35, MT1G, STK4, PCTP, FADS1, AKAP12, CREB3L1, CYP1B1, TBL1XR1, KRT19, RECK, SLC2A10, SGCE, DYNLT3, SNORD116-6, GTF2E1, CCNG1, TPR, SLC39A7, SLC39A6, KRT34, ELAPOR2, LOXL4, BMP6, IRAK4,
SURF4, FRS2, CAMK2D, SLC37A3, TOB1, ADM, CDCP1, TMEM164, KLHL18, PLK2, PDGFRL, C1QTNF1, TNC, SNORD116-4, SNORA68, NMD3, ADAM12, PXK, PDLIM3, GTF3C3, CPT1A, LRRC8A, SNORD116-24, MRPL46, DNAJB6,
RPS26, PRSS12, SUZ12, SNORD36A, TST, HS2ST1, SULT1E1, NFAT5, CACNB3, RETSAT, NPR3, MYOCD, GTF2H3, BPNT2, DNTTIP2, PLCB1, ATP10D, FGD6, ASS1, EBF1, SOCS4, GPRC5A, BYSL, GTPBP10, ARHGAP42,
C1D, ARMCX6, CLDN11, ARPC1B, ATP8B2, HOXD10, ENTPD7, MFAP3, MBD2, RFTN1, PDHX, PLIN2, NDUFAB1, NUDT21, DNM1L, ZNF528, STRN, GALNT5, NAPG, TCP11L2, FBXO21, LSM1, CYBRD1, PCYOX1, NUP155,
SCARNA7, SNORD116-20, SNORD75, GMPR, ZDHHC16, GLE1, TUFT1, SEPHS1, FLOT2, PTGFR, POLR3G, SLC46A3, RGS2, MIX23, BACE1, HBP1, NUP37, MMP1, SNORD78, SLC7A1, FAM32A, GLYR1, GDE1, PXMP2, TBX18,
TMEM45A, PGGT1B, SERTAD4, TP53I3, MED20, SOD2, SLC12A8, TMEM41A, FOXN3, OCLM, UHMK1, HYCC1, CCDC97, AKT2, AAAS, EDN1, MDK, SNORD15B, SYNC, SCARNA17, IDE, IER3IP1, FAM8A1, BST1, CD9,
GALNT7, ALKBH1, SAMHD1, RBM24, LRRC17, LCOR, RFK, C10orf88, FNBP1L, LMOD1, GEMIN7, SNORA24, TGFBR2, SLC43A3, PLA2G4A, C3orf52, USP46, OTUD6B, ATP1B1, SLC5A3, DENND5A, ANKH, CRAT, RAB12, PLAU,
GOSR1, PDE8A, SDF2, COMMD2, MACIR, SEH1L, CDKN2B, RAB3GAP1, TGFBR3, SECISBP2, TMEM223, CD2AP, MED6, LMLN, CCND2, NSUN5, SSNA1, TRIM6, UTP15, ECD, LIMCH1, SMAGP, RNF141, SLC30A4, CCNY,
LRIG3, PIK3CA, ZYG11B, MEX3C, SH2D4A, ERLIN2, MCTS1, PFKFB3, MYO1D, AKR1C1, CLNS1A, TPD52L1, TSNAX, LMBR1L, FUT8, TAGLN3, USP11, ARSJ, ADAMTS9, PEX12, SNORD95, DOT1L, PTHLH, FAM13B, CCNC,
SEMA5A, GALC, EPDR1, RBM8A, NRAS, PRKAB2, SNORD68, EXOC6B, METTL14, MCL1, STAM2, WDR77, SFXN1, ACOX1, MAP1LC3B2, PRPS2, GDAP2, LRP8, VPS25, SLC43A1, POGLUT1, PLTP, SERINC5, ZNF260, SNORD46,
HGF, STX4, SNORD41, ANKRD1, SNORD36C, CHMP1B, CCDC59, FAT1, VEPH1, RNASEH2C, RAB8B, RND3, MALL, G3BP2, PIN1, SLC25A24, DYM, SNRNP27, ALG9, LYSMD3, CLCN5, MAPDA, LGR4, DCTN4, BRIX1,
PCDH10, MEF2A, VMA12, SNORA20, EHD1, ULBP3, STAT6, C1orf198, P2RX4, ST3GAL1, GOLPH3L, ZC3HAV1, TTL, HLTF, NCOA4, PYROXD1, ESYT1, IPO11, ZFP36L2, VKORC1L1, LRBA, AMMECR1L, CTHRC1, NUP43, NEDD8,
NOL10, ARRDC3, MIDN, RPL9, PDPR, IL11, TNFAIP6, THOC1, KCNK2, MRPL2, RASSF2, UQCR10, LAYN, ATL1, GXYLT1, ABCD1, NFIB, WDR43, EPHA4, STING1, HTR2A, NLN, MOSPD2, SNORD116-14, SNCA,
SLAIN2, OSR1, ALDOC, FAM177A1, FNDC3A, PPP6R3, PIP4K2C, POLB, STMN2, DENND2B, B3GALT6, BNIP3L, PLEKHA1, STK40, KIFAP3, TCTN2, VCL, TWSG1, USP8, MMGT1, CREG1, NAT10, DCK, SNORD57, IQCB1,
DCAF10, CYB5R4, BNIP3, SCRG1, SERPINB7, FAM13A, IPPK, GPNMB, SF3A3, ADCY9, MRRF, ACOX3, MRPL44, CDK6, TIMM23, LRRC1, ITGB8, MAP2K1, GYG1, KCTD3, E2F4, NRBF2, SLC25A20, NFYA, ATIC,
H2AC11, NDST2, ARHGAP29, PANX2, WWC2, PRSS3, MRPL45, MORC4, ZFP36, GUF1, NUPR1, ZNF25, MRPS18B, HEATR5A, LDHB, SLC7A11, KITLG, SNORD74, MAD2L2, S1PR3, PIGO, MLF2, VPS33A, SNRPB2, ADIPOR2,
SNORD79, MTX2, RAB34, UTP6, MARVELD1, DEK, AQP1, CD82, BCL3, ATP2B1, GYPC, BDKRB2, RHOQ, CCDC43, DLAT, LARP4, BRI3BP, WBP11, TDG, MYO9B, MTMR10, RANBP9, PGP, CHCHD2, BTRC,
KY, RRAS, ST3GAL5, MRPS35, PCDHGC3, GPAM, PLEKHA5, PTGS2, AMD1, ACOT2, VAPB, NOP58, THUMPD3, VPS52, CCDC85A, IL1A, CDK17, DAZAP2, TIMM10, HMGA2, EIF3K, SNORD1C, CREB3L2, DUSP10, PCMTD1
